CPC010 PC3 6H-BRD-K65955264-10.0
Homo sapiens, Enrichr library LINCS L1000 Chem Pert

Set type: genes differentially expressed after treatment with a drug or compound
Resource: https://clue.io/

Up-regulated or higher (23):
APOE, NOS3, DPT, SNCA, ADCYAP1, CFH, ATP2B1, AP2S1, MNAT1, ECD, CAPN1, SCYL3, ADRA2A, RBM15B, ACTG1, ADH5, DPM2, KIF5C, CEP72, UBE2C, CCR9, CASP10, TRIM13

Down-regulated or lower (18):
NR4A2, MBNL1, CMA1, CPOX, COL4A3, ASB4, IFT122, EED, RFX5, TLCD3A, PTMA, ADAMTS7, DCAF6, HNRNPL, QTGAL, ZNF10, DYNC1LI2, HEBP1
